Organism: Rattus norvegicus
Source: Enrichr library DrugMatrix
Set type: genes differentially expressed in rat or human cells and tissues after a compound
Resource: https://ntp.niehs.nih.gov/drugmatrix/

Up-regulated or higher (293):
Prps1, Tmem252, Aldh3a2, Pfdn2, Ndufb8, Wdr1, Sypl1, Acp2, Ddc, Ankrd13c, Pxmp4, Atp1b1, Txndc12, Herpud1, Zfand6, Pnp, Hspa8, Tdrd7, Zfhx4, Cisd1, Lyplal1, Abhd14a, Naxe, Lamtor2, Plpbp,
Dpp4, Prdx1, Slc30a9, Psenen, HIAT1, Dyrk2, Bpnt1, Nme2, Nat8f3, Hibadh, Rdh16, Cyb5a, Auh, Rps11, RGD1561181, Atp2b1, Hmgb1, LOC103690178, Rps3a, Acss2, Mrpl43, Ube2b, Gbe1, Creg1, Mpdu1,
Ivd, Atp5f1c, Acta2, Apoe, Nfe2l2, Rnase4, Hspa5, Il33, C1qbp, Bckdhb, Txn1, Uba2, UGT1A6, Cryz, Fbl, Ptpn11, Ugdh, Dnajc8, Cnn3, Ammecr1l, Xylb, Esd, Tm9sf2, Hmgn1, Eif5,
Snrpel1, Use1, Tgoln2, Fcho2, Ncbp1, Tmed10, Clp1, Lamp1, Amfr, Psmd6, Cltc, Dnaja2, Epcam, Txnip, Cpd, Pgcka1, Lypla2, Npm1, Rnps1, Rad23b, Aifm1, Tmt1a, Mmp11, Spp2, Mgp,
Bcas2, Hnrnpm, Bri3, Ttyh3, G0s2, Sccpdh, Itm2c, Slc17a5, Rnpep, Cdc50a, Ndufa10l1, Rps6, Secisbp2l, Glyatl2, Acaa1b, Cox7a2l, Gpm6a, Gstp1, Thada, Sox18, Cipc, Atp6v1h, Acox1, Anp32e, Gal,
Trappc2, Mapk6, Rpl23, Erlin1, Gclc, Vegfa, Purb, Sult1c2a, Rere, Pcbp1, Sparc, Clta, Enpep, Ddx6, Dpp7, Slc25a30, Ehhadh, Rida, Tpt1, Tspan3, Phb2, Rraga, Nr1h4, Bzw1, Bkgd,
Mrfap1, Sec11a, Hmgn3, Zfp36l1, Dusp7, Bdh2, Ndfip1, Ldhb, Rfk, Ube2r2, Fbxo22, Mgat4b, RGD1564906, Stradb, Pole4, Atp6ap2, Ndel1, Irf7, Ethe1, Cd74, Cib1, Mtarc2, Psat1, Arhgap18, Mrps7,
Rfwd3, Aldh6a1, Akr7a3, Arl2bp, Tns1, Dst, Cert1, Mrpl28, Umod, Rab11b, Slc7a12, Hnrnpk, Glul, Slc4a4, Uso1, Folr1, Sub1, RT1-Da, Ube2z, Dnajb9, Immt, Hao2, Suclg1, Alb, Galnt2,
Cltrn, Commd8, Tnc, Mrps35, Cpt1a, Ndufa3, Serpina3c, Klk1b3, Col6a3, Gnpnat1, Tmed2, Hif1a, Nr1d2, Gipc2, Minpp1, Ppcs, Slc38a3, LOC690109, Tsen34, Pon2, Selenoh, Jade1, Chchd4, Rnasek, Slc2a5,
Mrps31, Sertad2, Stt3b, Snrpb, Rps20, Psmd2, Abhd17c, Kat2b, Cdh1, Nme3, Btf3, Gstt3, RGD1565889, Ndufb11, Ren, Gspt1, Ccni, Ppp1r1a, Pck1, Atp5f1a, Adss2, Inmt, Fibp, Atp6v1a, Echdc2,
Spcs3, Calm3, Ak4, Tmem183a, Rpl21, Cxcl12, Vdac2, Mxd4, Snx5, Smagp, Gatm, Cand1, Napa, Laptm4b, Pah, Fam120a, Hadhb, Acaa2, Dnttip2, Chmp5, Pyroxd2, Sdcbp, Decr1, Rpl6, Gsta2,
Rps8, Etf1, G6pc1, Nit2, Vdac3, Churc1, Wdr13, Usp2, Gsta3, Eef1g, Emc3, Adh1c, Dab2ip, Ptcd3, Ciapin1, Itprid2, Ppp2cb, Serp1

Down-regulated or lower (307):
Aadat, Abca2, Abhd14b, Acadm, Acads, Acat1, Acsl4, Acsm2, Acyp1, Adam15, Adora3, Agxt2, Ahcy, Alas2, Anapc2, Anpep, Anxa5, Ap2m1, Apcs, Apoo, Araf, Arf5, Aspg, Atp5mc1, Atp5mc2,
Atp5mc3, Atp5mf, Atp5pb, Atp5po, Atp6v1c1, Babam2, Banf1, Bex3, Bmal1, Bola3, Bsg, C13h1orf116, C18h18orf32, C1h11orf58, C5h1orf210, Calb1, Calm2, Canx, Cbx6, Ccn2, Ccng1, Cela1, Cfl1, Chst10, Cib2,
Clcn1, Clcnka, Cmpk1, Cnpy3, Col18a1, Col4a1, Cope, Copg1, Cotl1, Cox19, Cox5a, Cox7b, Crtap, Cryab, Csrp1, Ctbp1, Ctdsp1, Cycs, Dao, Dcxr, Defb1, Derl1, Dhrs11, Dio1, Dmgdh,
Dohh, Dram2, Dusp11, Echs1, Eif3h, Eif4a1, Eif4e2, Eif4g2, Ephx2, Eps8, Eps8l2, Erp29, Espn, Ezh1, Fads1, Fam98c, Fbp1, Fbxw5, Flna, Fmo3, Fth1, Fuom, Fxyd2, Galnt11, Gamt,
Gc, Gclm, Ggh, Gk, Glmp, Glod5, Gnb1, Gng13, Gpx3, Grn, Gucy1b2, Guk1, H1f0, Haao, Hacl1, Hadh, Hand1, Hbs1l, Hcfc1r1, Hddc3, Hmga2, Hoga1, Hpn, Iah1, Ibsp,
Id3, Idh3g, Igfbp5, Igsf11, Irf2bpl, Isoc2b, Isyna1, Ivns1abp, Kank1, Kdelr1, Khk, Kifc1, Kmt2b, Kmt5a, Krt7, Lactb2, Lamp2, Lamtor1, Lars1, Ldha, Ldhal1, LOC685548, Lrpap1, Lyz2, Macrod1,
Maf, Mag, Mal2, Map4k3, Mbd3, Mgat3, Mgst1, Micos10, Mpc1, Mpnd, Mpp1, Mpst, Mrpl16, Mrps16, Mrps23, Mrps25, Mrps5, Msmo1, Msrb1, Mvd, Myh9, Ndrg1, Ndufa5, Ndufb10, Ndufs2,
Nek7, Nit1, Nlgn2, Nnt, Npc2, Nptxr, Nr0b2, Nr2f6, Nrep, Nubp1, Nudt4, Odc1, Oplah, Osbpl9, Pabir1, Pccb, Pde6d, Pdzk1ip1, Pecr, Pfdn1, Pfdn5, Pgk1, Pklr, Pmvk, Polr2f,
Pop5, Popdc2, Ppfia4, Ppp1cc, Prdx2, Prp2, Prph, Psmc2, Psme1, Psph, Ptger3, Pts, Rab17, Rab29, Ranbp1, Rap1gap, Rarres2, Rbbp7, Rbm25l1, Rbm39, Rbm8a, Retsat, RGD1565157, Rhoa, Rnf10,
Rnf181, Rnf5, Rnf7, Rnls, Rpl10, Rpl10a, Rpl12, Rpl29, Rps15, Rps19, Rpsa, Rreb1, S100a1, Sae1, Sars1, Scnm1, Scoc, Sdhb, Selenop, Sert1, Sft2d2, Shmt2, Slc16a1, Slc22a12, Slc22a18,
Slc22a2, Slc25a3, Slc25a45, Slc27a2, Slc3a1, Slc45a3, Slc4a2, Slc6a18, Slco1a1, Slco1a8, Smad5, Smc3, Snx3, Son, Sostdc1, Src, Srrm2, Srsf5, Ssna1, Stmp1, Swi5, Tacr1, Tagln, Tagln2, Taldo1,
Tarbp2, Tceal9, Tff3, Tfrc, Tgm2, Thap4, Tln1, Tmem126a, Tmem176a, Tmem256, Tmem50a, Tmlhe, Tnpo3, Tpcn1, Trim28, Trim35, Tsc22d1, Tuba1b, Tubb4b, Uap1l1, Ubl4a, Ubr4, Uckl1, Uqcrh, Usp3,
Usp5, Vps25, Wbp2, Wdr83os, Ybx3, Ywhah, Zfp219

Gene set: Valsartan-1000 mg/kg in Corn Oil-Rat-Kidney-1d
